Organism: Homo sapiens
Source: Harmonizome dataset LINCS L1000 CMAP Signatures of Differentially Expressed Genes for Small Molecules
Set type: small molecule perturbation
Association: gene-small molecule associations by differential expression of gene following small molecule perturbation
Measurement: gene expression by L1000 assay

Increased expression (136):
1060P11.3, AARS1, ADD3, AHR, ALCAM, ANO1, ANXA10, APOBEC3B, AREG, ARF4, ARHGEF2, ASNS, ATF3, ATF4, ATF6, ATP2B1, BAD, BTG1, BUD31, CAMK2N1, CARS1, CCN3, CCNB2, CD55, CD58,
CDKN1A, CEBPG, CEMIP, CHAC1, CLIC4, CTH, CXCL2, DDIT3, DDIT4, DNAJB9, EIF1, EIF2S2, EIF4EBP1, EIF5A, EPRS1, EPS8, EREG, F3, FHL2, FOSB, FOSL1, FOXO3, FTH1, GADD45A, GARS1,
GDF15, GFPT1, GHITM, GOT1, H1-0, H2AC6, HBEGF, HERPUD1, HSPA13, IARS1, IER3, IFRD1, IL1A, IL6ST, INHBA, INPP1, ISG20, ITGA6, JOSD1, JUND, KLF4, KLF6, KLF9, LARP6, LDLR,
LTF, MAFF, MAP1LC3B, MARS1, MCL1, MOCOS, MTHFD2, NFIL3, NIBAN1, NQO1, NT5E, NUPR1, PCK2, PHGDH, PHLDA1, PPP1R15A, PRNP, PSAT1, PSPH, PTGS2, PTP4A1, PTX3, PXDC1, PYROXD1, RAB3GAP1,
RAB6A, RABGGTB, RBM47, RIOK3, RSL24D1, S100P, SARS1, SCRG1, SERPINB2, SGK1, SHMT2, SLC1A1, SLC38A2, SLC3A2, SLC7A11, SLC7A5, SMAD3, STC2, STRAP, TARS1, TFPI, TIMP1, TIPARP, TJP1, TNFRSF10B,
TPD52L1, TRIB3, TSC22D1, TSC22D3, TXNRD1, UFM1, VEGFA, WARS1, XBP1, XPOT, YARS1

Decreased expression (42):
- AKAP8 (A-kinase anchoring protein 8)
- B3GNT1
- C1QTNF3 (C1q and TNF related 3)
- CCNF (cyclin F)
- CD200 (CD200 molecule)
- CDC25A (cell division cycle 25A)
- COL5A1 (collagen type V alpha 1 chain)
- CTSZ (cathepsin Z)
- CX3CR1 (C-X3-C motif chemokine receptor 1)
- CYTL1 (cytokine like 1)
- ERG (ETS transcription factor ERG)
- FABP5 (fatty acid binding protein 5)
- GUCY1A1 (guanylate cyclase 1 soluble subunit alpha 1)
- HLA-DQB1 (major histocompatibility complex, class II, DQ beta 1)
- HSPB8 (heat shock protein family B (small) member 8)
- IDH2 (isocitrate dehydrogenase (NADP(+)) 2)
- KCTD12 (potassium channel tetramerization domain containing 12)
- LDOC1 (LDOC1 regulator of NFKB signaling)
- LIG1 (DNA ligase 1)
- LOC100505650
- MCM5 (minichromosome maintenance complex component 5)
- MLEC (malectin)
- MSH6 (mutS homolog 6)
- NME4 (NME/NM23 nucleoside diphosphate kinase 4)
- OBSL1 (obscurin like cytoskeletal adaptor 1)
- PBX3 (PBX homeobox 3)
- PCCB (propionyl-CoA carboxylase subunit beta)
- PI3 (peptidase inhibitor 3)
- PIK3CD (phosphatidylinositol-4,5-bisphosphate 3-kinase catalytic subunit delta)
- PPL (periplakin)
- PRKCB (protein kinase C beta)
- RGS2 (regulator of G protein signaling 2)
- RPS6KA1 (ribosomal protein S6 kinase A1)
- S100A9 (S100 calcium binding protein A9)
- SALL2 (spalt like transcription factor 2)
- SCUBE2 (signal peptide, CUB domain and EGF like domain containing 2)
- SERPING1 (serpin family G member 1)
- SLC19A1 (solute carrier family 19 member 1)
- SLC46A3 (solute carrier family 46 member 3)
- SOX4 (SRY-box transcription factor 4)
- TMEM109 (transmembrane protein 109)
- TMEM97 (transmembrane protein 97)

Gene list: BRD-K14821540_-666_HT29_6.0_h_10.0_um
